Organism: Homo sapiens
Source: Enrichr library RNAseq Automatic GEO Signatures Human
Set type: genes differentially expressed between conditions of a GEO RNA-seq study

Up-regulated or higher (250):
AC093616.4, ACTA2, ADAMTS2, ADAMTS5, ADARB1, ADGRG6, ADORA2B, AJUBA, ALPK2, ANKRD13A, ANLN, ANO4, ANXA3, APCDD1, APLN, ARHGEF28, ASPM, ATP10A, ATP8B1, AURKB, AVPI1, AXL, BAMBI, BDNF, BIRC5,
BRIP1, BUB1, BUB1B, C1R, C6, C7, CCBE1, CCDC80, CCNA2, CCNB2, CDC20, CDC42EP3, CDCA7, CDCA7L, CDH4, CDK15, CDKN2C, CELF2, CEMIP, CENPE, CENPH, CENPI, CENPU, CEP55, CIP2A,
CLDN11, CLEC3B, CLSPN, CNN1, COBLL1, COL15A1, COLGALT2, CPA4, CRIM1, CTSC, CYP2U1, CYTH3, DCLK2, DCN, DDAH1, DENND2A, DENND3, DIAPH3, DKK1, DNAH5, DPF3, EDN1, EEPD1, EFEMP1, ELOVL2,
EPAS1, EZR, F2RL2, F3, FANCA, FANCD2, FBN2, FGD4, FGF14, FGF7, FMN2, FOXM1, FRMPD4, FSTL3, GABBR2, GALNT15, GALNT5, GAS6, GBP2, GFRA1, GPR176, GPRC5A, GTSE1, H1-4, H1-5,
H2AC11, H2AC13, H2AC14, H2AC16, H2AC17, H2AC4, H2BC10, H2BC11, H2BC13, H2BC14, H2BC17, H2BC9, H3C11, H3C12, H3C13, H3C2, H3C3, H3C7, H3C8, H4C13, H4C14, H4C3, H4C4, HEG1, HJURP,
HS6ST1, IL7R, IMPA2, INHBB, IQGAP3, IRAG1, JAZF1, JPH2, KIF17, KIF20A, KIF2C, KIFC1, KIT, KNL1, LBH, LHFPL6, LIMS2, LIN7A, LIPA, LMOD1, LPAR1, LRIG1, LRRC20, LRRN4CL, MAP1LC3A,
MAPRE2, MASP1, MCAM, MELK, MEST, MGARP, MGLL, MITF, MKI67, MSRB3, MYBL1, MYPN, NCAPG, NCAPH, NCKAP5, NEDD9, NGF, NID2, NMT2, NNMT, NOG, NPTX1, NTF3, NTN4, NUSAP1,
OR10Q1, OSR1, OXTR, PER3, PGM5, PHGDH, PIP4K2C, PLEKHA2, PLK4, PLPPR4, PNMA2, POLQ, PPARG, PRC1, PRPS1, PRSS12, PSG1, PSG4, PSG5, PTGER2, PTPRQ, PVR, PYCR1, PYROXD2, RAD51AP1,
RAD54B, RHOBTB1, RP11-162P23.2, RPS6KA2, RRAS2, RUNX1T1, SACK1D, SAMD12, SAPCD2, SH2D5, SHANK2, SHROOM2, SKP2, SLC20A2, SLITRK5, SORL1, SRGN, ST6GALNAC5, STC2, STXBP6, SVEP1, SYNC, SYNPO2, SYTL2, TAGLN,
TCAIM, TCF19, TGFB2, THBS1, THY1, TK1, TMEM106C, TMEM178B, TMTC1, TOP2A, TPX2, TRBV5-8, TRIM58, TRIM59, TRIP13, TROAP, TRPC6, TTF2, TUBB2A, TUBB2B, UGCG, USP44, VGLL3, WDR76, ZWINT

Down-regulated or lower (250):
AC013264.1, ACP3, ACVRL1, ADAM19, ADCY1, ADTRP, AKAP12, AKR1B1P1, ANGPTL4, ANKH, APCDD1L, ARAP3, AREG, ARHGAP24, ARHGAP31, ARHGAP6, ASPHD1, ATP2A3, BACH2, BCL2A1, BDKRB2, BMP2, BPGM, BTBD19, C11orf96,
C2CD2, CBLN2, CCL20, CD82, CDC50CP, CDKN2B, CDYL2, CFAP58, CH507-9B2.1, CHST11, CHST2, CLIP2, CNIH3, COL10A1, COL24A1, COL7A1, CORO2B, CSF3, CSRNP1, CST1, CST3, CTBP2P8, CTSL, CUBN, CXCL10,
CXCL8, CYP26B1, DCBLD2, DCSTAMP, DMRTA1, DNM1, DUSP2, DUSP4, DUSP6, E2F7, ECSCR, EDNRA, EGR1, EGR3, EHF, ENPP1, EPHA4, ERCC1, EREG, ESR1, ESR2, ETV1, ETV3L, ETV4, F2RL1,
FAM180A, FBXO32, FER1L6, FRMD4A, FZD1, GABRQ, GALNT6, GDNF, GEM, GFPT2, GJB2, GPR137B, GPR68, GPRIN1, GREM2, HECA, HEY1, HMCN1, HPCAL1, HTR7, ICAM1, IER3, IFNE, IFNGR2, IGFBP1,
IGFN1, IL11, IL1A, IL1B, IL4R, INHBA, IRAK2, IRGQ, ISG20, ITGA2, ITGA7, ITGB3, ITPKA, ITPRIP, JUP, KCNJ15, KCNN4, KCTD12, KCTD5, KIF3C, KRT79, LCE1F, LFNG, LIF, LL0XNC01-131B10.2,
LONRF2, MAPK13, MCL1, MDFIC, MFAP2, MIMS2, MMP1, MMP3, MYO1F, NEK10, NETO1, NKX3-1, NLRP3, NPC1, NRCAM, NRG1, NRIP3, NUMB, PALM2AKAP2, PAQR5, PCDH9, PDE4B, PECAM1, PELI1, PFKFB4,
PHLDA1, PIK3CG, PINLYP, PITPNC1, PLAUR, PLEK2, PLK3, PMEPA1, PNP, POC1B, POU2F2, PRDM1, PRKD3, PRRX1, PRSS22, PRSS3, PRSS30P, PTGS2, QPCT, RAB39B, RAC2, RASL12, RFX8, RGL1, RGS17,
RGS4, RHBDF1, RNF112, RNF128, RP1-131F15.2, RP11-100E13.3, RP13-104F24.1, RP3-341D10.1, RTL5, S100A13, SAMD5, SAT1, SCG5, SCUBE3, SEMA7A, SERPINA12, SERTAD1, SH2B3, SH3BP1, SH3TC1, SLC12A6, SLC14A1, SLC16A6, SLC20A1, SLC22A4,
SLC2A13, SLC31A2, SLC35F2, SLC4A8, SLC5A3, SLC6A15, SLCO4A1, SMAGP, SMOC1, SMOX, SNED1, SOWAHC, SOX9, SPHK1, SPRED2, SPRY2, SPRY4, SPSB1, SRPX, STC1, STX1A, SYTL5, TACSTD2, TAGLN3, TAMALIN,
TFPI2, TIE1, TIMP1, TIMP3, TIPE3, TMCC3, TMEM132B, TNFRSF10D, TNFSF15, TREH, TRIB1, TSC22D1, TSPYL2, TUT7, TXLNB, UCN2, UPP1, USP12, VASH1, WLS, XKRX, ZFP69B, ZMYND8, ZNF697, ZNF792

Gene set: Read-Through Convergent Protein-Coding Prolif-Sen GSE85082 1
Study: GSE85082
